# CPC004 HCC515 6H-digoxin-10.0

Organism: Homo sapiens
Source: Enrichr library LINCS L1000 Chem Pert
Set type: genes differentially expressed after treatment with a drug or compound
Resource: https://clue.io/

Up-regulated or higher (88):
ADAMTS8, ADCK2, ADCY2, ADCYAP1, AKR1A1, AMDHD2, ANGPTL2, APEH, APLNR, APOC4, ARHGAP28, ARHGAP33, ASAP2, ASGR2, ASRGL1, ATG3, ATP2B1, ATP6V0E1, BAHCC1, BAP1, C11orf71, CACNB1, CAPN10, CCDC59, CCL18,
CCL25, CD44, CEP104, CHD8, COPZ2, CPSF7, CTNNA1, CYP51A1, CYTH1, DECR2, DEPDC1, DEXI, DGKE, DPM2, DPT, DPY19L2P2, DPYSL4, DSN1, DYRK2, EPHA2, FAM234B, FEN1, FGF5, FRY, GATA3,
GPC1, GRIK1, GTF2E2, GZMA, H2BC4, HK2, HNF4G, HOMER2, IL17RC, ITGA4, ITGA6, JPT2, KIF5C, KIFBP, LAP3, LOC100499177, MBNL1, NVL, PHKB, PKP3, PLPBP, PNLIPRP2, PNP, PRCP, PTPN1,
RAB3GAP2, RAC2, RAD50, RBMS1, RNPS1, SOX4, SUB1, TAF1A, TBC1D1, TBC1D9B, TNFRSF25, TRIM13, UTP14A

Down-regulated or lower (93):
ABR AKR1C3 ALDH6A1 ALDH9A1 ALDOA ALMS1 ANKRD2 AOX1 ATN1 ATP8B4 AUP1 B3GALT1 B4GALT1 BCAP29 BCL10 BNC2 C14orf93 CAPRIN1 CASP10 CCL18 CCL22 CCNK CD84 CENPC CEP68
CHD3 CLEC1B CLEC2B COPS7B COPS8 CRB1 CRK CYP2E1 DEK DICER1 DSP DVL1 ELAVL4 ELK4 EML3 ENSA FAM182B FAM53B GFPT1 GJB3 GPR135 HFE HSPH1 HUNK HUS1
IGHM JMJD7 KRAS KRT84 LILRB3 LLPH LPGAT1 LYRM1 MAB21L1 MAP4K5 MELK METTL4 MIA2 PDE4DIP PGAM1 PKLR RASA1 RETSAT RFC2 RPL39L SIGLEC8 SPICE1 TALDO1 TANC2 TP53BP1
TRIB3 TUBB6 VIPAS39 WNT7A WSB2 YRDC ZNF586 ZNF783 ZNF79 ZNF821 ZNF83 ZNF862 ZNHIT2 ZNHIT3 ZNHIT6 ZPBP ZSCAN2 ZWILCH
